BRD-K95035301
Homo sapiens, Harmonizome dataset LINCS L1000 CMAP Chemical Perturbation Consensus Signatures

Set type: small molecule perturbation
Association: gene-small molecule associations by differential expression of gene following small molecule perturbation
Measurement: gene expression by L1000 assay

Increased expression (293):
HDAC2 PPAT RNF114 POLB PAX9 PPP1R2C ANTXR1 RYK BTC SPA17 RS1 UQCRFS1 PDE7B SAC3D1 GFI1B ING2 EIF2S2 NDST4 CAPRIN1 TCF21 PRELID3B OTUD7B KDELR2 SPDL1 UCP1
LDHC RAD21L1 PALS1 CLN5 SLC14A1 RAB23 DONSON ESD LLGL1 ARPC5 RASSF8 ADSL EYA3 CCNE2 NUP160 FAF1 UBE2S GLRA3 ZMYM6 PROP1 DEPDC1 NCBP2 GTF2A1 MIR600HG RAB30
LIG4 INTS8 FBXO24 ABITRAM POP4 STAMBPL1 CDC40 SEC13 FOXE3 PLA2G5 TTC4 YME1L1 SMG7-AS1 TGDS GTF2H5 PAFAH1B2 NAA50 ACTR2 ZNF80 CSDE1 RIBC2 FIRRM PACC1 RER1 YIF1A
DYNLT1 BUB1B POLR2D USP39 CCDC85B ZNF613 KCNK2 ANGPT1 ZFPL1 ORC3 HSDL2 NIPAL3 DESI1 RINT1 E2F5 GHRH RFC1 TBX5 MRPL35 CBR1 PSMC1 GCM2 NACA2 VAMP3 GCHFR
CTAGE11P SLC25A46 TMOD3 SCN7A H1-2 PEX13 ERCC6L CAPZB HRH4 ITGAE TAF7 PSRC1 NTN3 RNF14 PSMG1 RNASEH2A ANKRD27 INTS7 TPTE MAPKAP1 KCNJ14 HES2 COL8A1 GAPDHS OSTF1
ACTN3 USP1 URI1 PARVA GPR68 CDC123 RIT1 PAPOLB GLO1 HAS2 OR2J2 TPM4 KDM5B CNGB3 POU3F4 CTAG2 WWC2 CSF2RA RARS1 ILK CA3 ONECUT2 ADISSP GPD2 NRAS
EHF HNRNPA3P1 TAF7L POLR2L TLR8 GPX5 ADI1 MAGEC3 EDDM3B ETF1 MALT1 CINP ADRA1B PLK4 ZNF460 PMS2P4 GLS HOXD13 POLR3F IL17A KPNA4 SSX7 KCNQ4 ELP5 ACTL6A
DCTD APBB1IP TRAPPC11 SERBP1 DLG2 SDHC KLHL9 SELENOW TRMT9B HTR6 POM121L2 TBC1D29P POLE3 ABCA11P AP1S1 GOLGA5 ZBTB6 VCX2 UCP3 WASF1 SLC35A3 CFAP68 PIBF1 GTF3C4 CCNB1
RAD51C PRM2 MKRN2 PDE6D ISG20L2 MCM10 RAB9BP1 COIL SMAD5 RANBP9 MYH6 HOXD10 POU6F2 IFT56 ST3GAL5 PTTG2 AP4E1 PAICS PSMB7 MMADHC HIPK3 NDC1 APAF1 METAP1 NUP155
INTS12 SRF DDHD2 ATP2C1 DHX57 GRHPR COPS7B CR1 LRIT1 UIMC1 IL4 PIAS2 MYL12A MAPK1IP1L ZDHHC13 SEC14L4 B4GALT1 PADI4 LY6G6D KCNV2 LATS1 RSU1 CSN1S1 RAD23B OSM
DUSP21 NKX6-1 LPAL2 HBE1 ANAPC1 ADGB CHEK1 SERTAD2 ABT1 TSSK1B YKT6 MAGEA10 NKX2-5 CAPN1 OR7C1 MAGEA8 RRAGA TRIM13 ASH2L PPP1R3A CMKLR2 MARCHF7 NCR1 HSPA14 LMO7
CNKSR1 P3H2 PTBP3 ACTL7B DLST FOLR1 CREB1 DLEU1 RAP2C COPS4 SGCB CCAR2 TRIT1 MINAR1 MYH4 PAQR5 TRPM1 PRAMEF11

Decreased expression (245):
MOCS1, SEC24C, MTUS1, SLC38A7, CNNM2, SLC12A7, SGPL1, DCP1A, CLSTN3, NOP53, BIN3, MAGI1, GAS7, RPRD2, ARID5B, RABEP2, MAN2C1, ADGRL3, GBA1LP, PIK3C2B, ABL2, FAM174B, ICAM1, RNF122, FRY,
FMO4, VAMP2, CXCL14, ZHX2, ITIH5, PCBD1, TLE1, ETV5, WHRN, TCF7, ELMO1, HMBOX1, RNF39, ADCY1, GJA4, PIK3IP1, GSTK1, FBXW4P1, ATP9A, WDTC1, AP1G2, PTPN6, MINDY1, CX3CL1, JADE1,
NTRK3, TMCC1, ATP13A1, PLEKHA1, RNF19B, OR10H3, FBRS, POU2F1, SPSB3, GALNT6, WBP2, CAMTA1, INHBC, NUP210, G6PC2, PDE4A, ATP6V0E2, PELI2, BTBD18, AKAP8, SEC31B, C6orf47, NFKB1, RAB6B, ZNF444,
SULT1C2, CCDC93, FRZB, COL5A3, TRIM62, MNT, APOLD1, SPON2, FZD2, TMEM140, SALL2, MAP2K5, MAPK8IP3, EXPH5, USB1, VPS9D1, INSR, SERPINA1, ADGRG1, CTC1, TNFSF10, SLC35D2, MAST4, RGL1, CRTC1,
MAU2, ARFGEF2, WDR45, CDK5RAP3, TACC2, LPAR2, HHLA1, FOSL2, NBEA, LSM5, HSPA6, KIF5A, TNFRSF10B, PIEZO2, OPHN1, HIP1R, ARID5A, RELB, HIVEP2, ABCA5, BCL3, LIG3, ARID4B, KCNMB4, ENTPD4,
NFKBIA, GGT5, SPRY2, ZNF3, MAPK13, DENND3, SMARCC2, EPB41L3, NDE1, NHLH1, NMNAT2, FMNL1, TBX3, TMEM53, CORO7, CISH, RPL6, AMPH, BCL6, ECHDC3, FRAT1, PER2, NOP14, ACAD10, HNRNPA3,
IGF1R, LRCH1, SHC3, STAT5A, PHLPP1, WNT11, EGFR, STRA6, ABHD4, ZNF268, KRT1, CELF2, TCN1, KIF16B, FRAS1, CHD7, PDZK1IP1, SETD6, NCALD, CYFIP2, PLVAP, RPL31, ATP9B, KLF7, OCA2,
TAF1D, RYBP, FLCN, ZNF212, GAREM1, DEFB4A, GPLD1, PTCH1, SMPDL3A, CRYBG3, JMJD1C, RNF24, PCSK5, NFIB, DNM1, HTR3A, LIMS3, CD63, WDFY3, PDGFD, TRIM9, TNIP2, KDM6B, KBTBD2, TMEM161A,
IL20RA, RTN1, MAP3K12, ZBTB43, SETD5, SLC19A3, TCHH, CALCOCO1, CNNM3, NOD2, MT1HL1, PGLYRP4, A2M, QPRT, CLCN7, TRIM8, PPFIBP2, ELAC2, ABHD2, BEX1, MT1F, ATP2B2, BSDC1, ELAPOR1, THSD7A,
CFB, KLHL28, PNMA2, NRXN1, RPL37, ABLIM1, NPIPA1, GRB10, PLK3, NUP93, ITGA7, CYSLTR2, CLBA1, CACNB2, KCNK1, TSC22D2, ZC3H12A, FLT1, DNPEP, ARAP2
